CPC012 NPC 24H-BRD-K69888333-10.0
Homo sapiens, Enrichr library LINCS L1000 Chem Pert

Set type: genes differentially expressed after treatment with a drug or compound
Resource: https://clue.io/

Up-regulated or higher (121):
DICER1, NQO2, HMOX1, NCKAP1, GNA14, ANXA11, PODNL1, RPL18, MIF, CPNE6, KLK2, LINC00574, IDH2, ASF1A, SPINK2, CRYGB, KCNJ9, CHPF2, ARL4C, KDM6A, ITIH4, ZNF132, KCNK15, ITSN1, ETF1,
RBCK1, COPZ1, ARHGAP35, KLK13, HEMK1, ANKRD12, CNPPD1, ZWILCH, EPN2, ADAM17, DECR2, CCDC144A, CLEC11A, LSM5, NIPSNAP1, ATP6V0E1, EN1, DNPH1, MTCL1, STAMBP, RFX1, GNAT1, DPY19L2P2, ABCC3, AKAP10,
SOD2, IFT122, NALF2, IL27RA, CREB1, PLS1, KIAA0509, AGRN, DOCK9, PLXNA1, ALOX5AP, CD59, ACAA2, IER3, RBMS1, ID4, CCKAR, KAT8, POLG2, EDA2R, ITGB4, CD8A, AMDHD2, B9D2, ISG20,
AQP1, BNIP3, CELSR3, IL6ST, FAM13B, RAB11B, GRWD1, KNOP1, TCTN3, MLNR, ARHGAP26, KCNMA1, MTF2, TNFRSF11B, CDH6, OPLAH, ZNF329, LEF1, P2RY2, RRN3, NAV2, CAST, QTGAL, KLRC3, KRT5,
CD3E, MBNL1, DPF2, KIT, CBLB, NUP98, CD86, FAM120A, ARHGAP33, UBE2J1, PRKCI, ACSBG1, P2RY14, ADAMTS2, AQP5, CCDC33, ADCY9, RAB11FIP2, CRYGC, HSPA1A, EPHX2

Down-regulated or lower (38):
- ABCG1 (ATP binding cassette subfamily G member 1)
- ABL1 (ABL proto-oncogene 1, non-receptor tyrosine kinase)
- ADAMTS6 (ADAM metallopeptidase with thrombospondin type 1 motif 6)
- ADCY2 (adenylate cyclase 2)
- ALDH6A1 (aldehyde dehydrogenase 6 family member A1)
- AP3S2 (adaptor related protein complex 3 subunit sigma 2)
- ARHGAP25 (Rho GTPase activating protein 25)
- ATP2A3 (ATPase sarcoplasmic/endoplasmic reticulum Ca2+ transporting 3)
- BAIAP2 (BAR/IMD domain containing adaptor protein 2)
- CAB39 (calcium binding protein 39)
- CAPRIN2 (caprin family member 2)
- CCDC25 (coiled-coil domain containing 25)
- CCDC81 (coiled-coil domain containing 81)
- CCHCR1 (coiled-coil alpha-helical rod protein 1)
- CCL8 (C-C motif chemokine ligand 8)
- CEP104 (centrosomal protein 104)
- CHRNA4 (cholinergic receptor nicotinic alpha 4 subunit)
- CINP (cyclin dependent kinase 2 interacting protein)
- CIZ1 (CDKN1A interacting zinc finger protein 1)
- CLPP (caseinolytic mitochondrial matrix peptidase proteolytic subunit)
- CREB3L1 (cAMP responsive element binding protein 3 like 1)
- DLGAP1 (DLG associated protein 1)
- DNAJC9 (DnaJ heat shock protein family (Hsp40) member C9)
- DUSP7 (dual specificity phosphatase 7)
- DYSF (dysferlin)
- FAT1 (FAT atypical cadherin 1)
- GRB10 (growth factor receptor bound protein 10)
- IL13RA1 (interleukin 13 receptor subunit alpha 1)
- KRIT1 (KRIT1 ankyrin repeat containing)
- MAP2K2 (mitogen-activated protein kinase kinase 2)
- MAP3K4 (mitogen-activated protein kinase kinase kinase 4)
- NFIB (nuclear factor I B)
- PIGB (phosphatidylinositol glycan anchor biosynthesis class B)
- RAB27A (RAB27A, member RAS oncogene family)
- SIGLEC8 (sialic acid binding Ig like lectin 8)
- SPICE1 (spindle and centriole associated protein 1)
- UTP14A (UTP14A small subunit processome component)
- ZNF10 (zinc finger protein 10)
